Organism: Homo sapiens
Source: Enrichr library LINCS L1000 Chem Pert
Set type: genes differentially expressed after treatment with a drug or compound
Resource: https://clue.io/

Up-regulated or higher (181):
ABCB4 ACADL ACKR4 ACTL7A ADCK2 ADGRL4 AGFG2 AGRN AKR1C2 AKR1C3 ANK2 APAF1 APOE ARFIP2 ARHGAP28 ARHGAP29 ARL4C ARNT ASB8 ASIP ASRGL1 ATP6V1D ATXN2L BATF BCKDHB
BLTP2 BNIP3 BZW1 C6orf62 CA12 CACNA1D CACNA1F CALCRL CAPN9 CCDC144A CCNA1 CCND1 CD2BP2 CD8B CD93 CDH13 CDKN2A CDO1 CHCHD7 CHRDL1 CIB2 CLCA2 CLCN4 CLTA COCH
COL18A1 COL1A1 COPS8 COPZ2 CRAT CREBL2 CREG1 CRH CST6 CXCL3 CYP11A1 DAPK1 DDX42 DICER1 DKK3 DNAH3 DNMT3L DR1 DSG2 DST EDNRA EIF3A ESRRA ETV2 FAM182B
FAS FBXL12 FBXO42 FOXC2 FUT1 FZD1 FZD4 GADD45A GHR GLO1 GNB1 GNB5 GRK6 GTF2H3 H2AX HERC6 HFE HSPA1L IDS IFNGR1 IL16 IL17RC IL27RA IMP4 IMPG2
ITCH ITGA7 ITGB3 ITPK1 ITPR1 ITPR2 ITSN1 KAZN KDM4B KIF18B KIF2A KLHL35 LAP3 LDAH LHFPL6 MAP3K4 MAPK14 MCOLN1 MELK MLLT11 MRM1 MRPL33 MTA2 MTERF3 MXI1
NABP2 NAXD NFIB NOLC1 NPAS1 NPAS2 NPR2 NPTN NPY NR0B1 NR0B2 NR2F6 NRP2 NUDCD3 NUP188 NUSAP1 OGDH ORC1 PAGR1 PAPOLA PCDH1 PIN1P1 PLS1 PMPCA PNLIPRP2
POGLUT2 PPP2R5D PPP6R1 PRDX3 PROM1 PTPRC RARB RBM3 RETREG2 REX1BD RGS9 RRAGA ST3GAL6 TADA3 TAF7L TAF9B TCL1A TFCP2 TGFB2 TGFBR2 TGM2 TLN1 TMEM156 TRANK1 TRIM2
VCAM1 XIST XK ZNF432 ZNF586 ZSCAN32

Down-regulated or lower (136):
AASDHPPT, ABL2, ACSBG1, ACTR2, ADAM12, ADD3, ADH5, ADM, AGK, AIMP2, ALMS1, ALX3, AMACR, ARHGAP25, ARHGEF12, ARID5B, ARL1, ARL3, ATP2C1, ATP5PO, ATP6V0C, ATP6V1D, ATP9A, ATRAID, ATXN7L1,
AUH, BABAM2, BAHCC1, BCL10, BHLHE40, BNIP3L, BOP1, BPHL, BTRC, CAPZB, CASP2, CASP3, CASP6, CCN2, CD34, CD6, CDK5RAP3, CDV3, CENPS, CHAT, CHL1, CIAO1, CISD1, CLEC7A, CLIC3,
CLN3, CMAHP, COG2, CPD, CSPG5, CYP1A1, CYP2A7P1, CYP3A4, DAXX, DDR1, DDX3X, DIP2C, DMAC2L, DNAH17, DNAJC4, DNMBP, DOCK6, DYRK1B, EHBP1, EIF4A1, EIF5A, EMC7, EPO, ERAP1, EXOSC4,
FAM149B1, FBN1, FGA, FHL1, FHL2, FHL3, FN1, FPGT, GABRR2, GNG11, GNPDA1, GPHN, GRIN1, H3C8, HAO1, HCFC2, HLA-DMA, HRC, HRH3, HS3ST1, HSF1, HSP90AB1, HSPB1, IFNA14, IL1A,
IL4R, JMJD6, JPT2, LINC01565, LPGAT1, LYRM1, MAPKAPK2, METRN, MSH6, NIPSNAP1, NOC2L, NOSIP, NUS1P3, PCM1, PRDX6, PRR15L, PTPN1, PTPRF, RAB11FIP2, RECK, RFX5, RPN1, RUVBL1, SESN1, SH3BP5,
SLF2, TCERG1, TMCO1, TP53BP1, TRIO, TRMT5, TSR3, TXNL4B, UBE3C, VPS72, ZNF232

Gene list: CPC012 A375 6H-BRD-K68202742 (trichostatin a)-10.0
